Lonafarnib_NCI-H1792
Homo sapiens, Harmonizome dataset Tahoe Therapeutics Tahoe 100M Perturbation Atlas

Lonafarnib perturbation in NCI-H1792 cell line (Tahoe Therapeutics)

Set type: drug perturbation
Association: gene-drug perturbation associations by differential expression of gene following drug perturbation
Measurement: gene expression by RNA-seq

Increased expression (100):
- CD44 (CD44 molecule (IN blood group))
- CXCL8 (C-X-C motif chemokine ligand 8)
- AKAP12 (A-kinase anchoring protein 12)
- AHNAK (AHNAK nucleoprotein)
- ITGA2 (integrin subunit alpha 2)
- NAV2 (neuron navigator 2)
- SMAD3 (SMAD family member 3)
- ABTB2 (ankyrin repeat and BTB domain containing 2)
- SIPA1L1 (signal induced proliferation associated 1 like 1)
- EEF2 (eukaryotic translation elongation factor 2)
- LRRFIP1 (LRR binding FLII interacting protein 1)
- PLOD2 (procollagen-lysine,2-oxoglutarate 5-dioxygenase 2)
- ANTXR2 (ANTXR cell adhesion molecule 2)
- STC1 (stanniocalcin 1)
- NDRG1 (N-myc downstream regulated 1)
- HIVEP2 (HIVEP zinc finger 2)
- RPS12 (ribosomal protein S12)
- RPS8 (ribosomal protein S8)
- VEGFA (vascular endothelial growth factor A)
- CDCP1 (CUB domain containing protein 1)
- VIM (vimentin)
- PHLDA1 (pleckstrin homology like domain family A member 1)
- RUNX1 (RUNX family transcription factor 1)
- LOX (lysyl oxidase)
- GRB10 (growth factor receptor bound protein 10)
- TRIO (trio Rho guanine nucleotide exchange factor)
- ENO1 (enolase 1)
- RPL37A (ribosomal protein L37a)
- PRELID2 (PRELI domain containing 2)
- EFNA5 (ephrin A5)
- ANGPTL4 (angiopoietin like 4)
- RPS3 (ribosomal protein S3)
- RPS6 (ribosomal protein S6)
- OSMR (oncostatin M receptor)
- ANXA2 (annexin A2)
- NHS (NHS actin remodeling regulator)
- HMGA2 (high mobility group AT-hook 2)
- PITPNC1 (phosphatidylinositol transfer protein cytoplasmic 1)
- LOXL2 (lysyl oxidase like 2)
- PALM2AKAP2 (PALM2 and AKAP2 fusion)
- GFPT2 (glutamine--fructose-6-phosphate transaminase 2)
- ECE1 (endothelin converting enzyme 1)
- FBXL13 (F-box and leucine rich repeat protein 13)
- DCBLD2 (discoidin, CUB and LCCL domain containing 2)
- IMMP2L (inner mitochondrial membrane peptidase subunit 2)
- PKM (pyruvate kinase M1/2)
- PFKFB3 (6-phosphofructo-2-kinase/fructose-2,6-biphosphatase 3)
- MAGI2 (membrane associated guanylate kinase, WW and PDZ domain containing 2)
- GBE1 (1,4-alpha-glucan branching enzyme 1)
- CA12 (carbonic anhydrase 12)
- ASPH (aspartate beta-hydroxylase)
- SLC6A6 (solute carrier family 6 member 6)
- SEPTIN9 (septin 9)
- TGM2 (transglutaminase 2)
- TPT1 (tumor protein, translationally-controlled 1)
- RPL5 (ribosomal protein L5)
- SRRM2 (serine/arginine repetitive matrix 2)
- NR3C1 (nuclear receptor subfamily 3 group C member 1)
- EEF1A1 (eukaryotic translation elongation factor 1 alpha 1)
- TMSB4X (thymosin beta 4 X-linked)
- RAI14 (retinoic acid induced 14)
- ANKRD28 (ankyrin repeat domain 28)
- BIRC3 (baculoviral IAP repeat containing 3)
- HSP90AA1 (heat shock protein 90 alpha family class A member 1)
- FNDC3B (fibronectin type III domain containing 3B)
- BHLHE40 (basic helix-loop-helix family member e40)
- MAP4K4 (mitogen-activated protein kinase kinase kinase kinase 4)
- MYO10 (myosin X)
- ELL2 (elongation factor for RNA polymerase II 2)
- MCL1 (MCL1 apoptosis regulator, BCL2 family member)
- SOD2 (superoxide dismutase 2)
- RPS13 (ribosomal protein S13)
- RPLP2 (ribosomal protein lateral stalk subunit P2)
- IRAK2 (interleukin 1 receptor associated kinase 2)
- FTH1 (ferritin heavy chain 1)
- B2M (beta-2-microglobulin)
- RPL13A (ribosomal protein L13a)
- DOCK5 (dedicator of cytokinesis 5)
- PABPC1 (poly(A) binding protein cytoplasmic 1)
- GPRC5A (G protein-coupled receptor class C group 5 member A)
- RPL28 (ribosomal protein L28)
- HIPK2 (homeodomain interacting protein kinase 2)
- ALCAM (activated leukocyte cell adhesion molecule)
- MSRB3 (methionine sulfoxide reductase B3)
- RPLP0 (ribosomal protein lateral stalk subunit P0)
- GAPDH (glyceraldehyde-3-phosphate dehydrogenase)
- EIF4G2 (eukaryotic translation initiation factor 4 gamma 2)
- GNGT1 (G protein subunit gamma transducin 1)
- NAP1L1 (nucleosome assembly protein 1 like 1)
- FER (FER tyrosine kinase)
- BACE2 (beta-secretase 2)
- RPS29 (ribosomal protein S29)
- RPL11 (ribosomal protein L11)
- AMPD3 (adenosine monophosphate deaminase 3)
- RPL37 (ribosomal protein L37)
- EGFR (epidermal growth factor receptor)
- SLC41A2 (solute carrier family 41 member 2)
- RACK1 (receptor for activated C kinase 1)
- MGST1 (microsomal glutathione S-transferase 1)
- CAPN2 (calpain 2)

Decreased expression (100):
- HSPA5 (heat shock protein family A (Hsp70) member 5)
- TMSB10 (thymosin beta 10)
- CD55 (CD55 molecule (Cromer blood group))
- RBM39 (RNA binding motif protein 39)
- FTL (ferritin light chain)
- GOLGA4 (golgin A4)
- PTMA (prothymosin alpha)
- HSP90B1 (heat shock protein 90 beta family member 1)
- DPYD (dihydropyrimidine dehydrogenase)
- GLCCI1 (glucocorticoid induced 1)
- DLG1 (discs large MAGUK scaffold protein 1)
- SCD (stearoyl-CoA desaturase)
- ITPR1 (inositol 1,4,5-trisphosphate receptor type 1)
- HBP1 (HMG-box transcription factor 1)
- MORF4L2 (mortality factor 4 like 2)
- GFPT1 (glutamine--fructose-6-phosphate transaminase 1)
- NAMPT (nicotinamide phosphoribosyltransferase)
- ARF4 (ARF GTPase 4)
- BASP1 (brain abundant membrane attached signal protein 1)
- HDLBP (high density lipoprotein binding protein)
- NCOA7 (nuclear receptor coactivator 7)
- SPAG9 (sperm associated antigen 9)
- WSB1 (WD repeat and SOCS box containing 1)
- LCORL (ligand dependent nuclear receptor corepressor like)
- STRN3 (striatin 3)
- PDLIM5 (PDZ and LIM domain 5)
- RICTOR (RPTOR independent companion of MTOR complex 2)
- SRP54 (signal recognition particle 54)
- COXFA4L3 (cytochrome c oxidase associated subunit FA4L3)
- GPC6 (glypican 6)
- MECOM (MDS1 and EVI1 complex locus)
- KDM3A (lysine demethylase 3A)
- GARS1 (glycyl-tRNA synthetase 1)
- SEC31A (SEC31 homolog A, COPII component)
- UBR5 (ubiquitin protein ligase E3 component n-recognin 5)
- ITCH (itchy E3 ubiquitin protein ligase)
- EPS8 (EGFR pathway substrate 8, signaling adaptor)
- CSGALNACT1 (chondroitin sulfate N-acetylgalactosaminyltransferase 1)
- MAP3K2 (mitogen-activated protein kinase kinase kinase 2)
- COG5 (component of oligomeric golgi complex 5)
- SYT1 (synaptotagmin 1)
- CBFA2T2 (CBFA2/RUNX1 partner transcriptional co-repressor 2)
- TTC3 (tetratricopeptide repeat domain 3)
- PIK3C2A (phosphatidylinositol-4-phosphate 3-kinase catalytic subunit type 2 alpha)
- ACBD3 (acyl-CoA binding domain containing 3)
- GLG1 (golgi glycoprotein 1)
- ZCCHC7 (zinc finger CCHC-type containing 7)
- USP3 (ubiquitin specific peptidase 3)
- COPA (coat protein complex I subunit alpha)
- BLZF1 (basic leucine zipper nuclear factor 1)
- PARD3 (par-3 family cell polarity regulator)
- DDIT3 (DNA damage inducible transcript 3)
- DNAJC1 (DnaJ heat shock protein family (Hsp40) member C1)
- TMEM263 (transmembrane protein 263)
- LRRFIP2 (LRR binding FLII interacting protein 2)
- KMT2C (lysine methyltransferase 2C)
- RAB5A (RAB5A, member RAS oncogene family)
- AUH (AU RNA binding methylglutaconyl-CoA hydratase)
- IFI44 (interferon induced protein 44)
- PSD3 (pleckstrin and Sec7 domain containing 3)
- SUCO (SUN domain containing ossification factor)
- ATXN2 (ataxin 2)
- ZNF609 (zinc finger protein 609)
- GNAS (GNAS complex locus)
- TMTC1 (transmembrane O-mannosyltransferase targeting cadherins 1)
- TRA2A (transformer 2 alpha homolog)
- TAOK1 (TAO kinase 1)
- RIGI (RNA sensor RIG-I)
- EIF2AK3 (eukaryotic translation initiation factor 2 alpha kinase 3)
- EDIL3 (EGF like and discoidin domains 3)
- KLHL24 (kelch like family member 24)
- EIF1 (eukaryotic translation initiation factor 1)
- VMP1 (vacuole membrane protein 1)
- WASF2 (WASP family member 2)
- SLC38A1 (solute carrier family 38 member 1)
- UBE2B (ubiquitin conjugating enzyme E2 B)
- HIBADH (3-hydroxyisobutyrate dehydrogenase)
- COPB2 (coat protein complex I subunit beta 2)
- LMAN1 (lectin, mannose binding 1)
- MINDY2 (MINDY lysine 48 deubiquitinase 2)
- TAX1BP1 (Tax1 binding protein 1)
- CFAP73 (cilia and flagella associated protein 73)
- POU2F1 (POU class 2 homeobox 1)
- TNS3 (tensin 3)
- MEF2A (myocyte enhancer factor 2A)
- MON2 (MON2 regulator of endosome-to-Golgi trafficking)
- P4HB (prolyl 4-hydroxylase subunit beta)
- LIMCH1 (LIM and calponin homology domains 1)
- TJP1 (tight junction protein 1)
- PHF21A (PHD finger protein 21A)
- CFDP1 (chromatin remodeling protein CFDP1)
- HILPDA (hypoxia inducible lipid droplet associated)
- EGR1 (early growth response 1)
- CCDC88A (coiled-coil and HOOK domain protein 88A)
- RB1CC1 (RB1 inducible coiled-coil 1)
- RAB6A (RAB6A, member RAS oncogene family)
- DNER (delta/notch like EGF repeat containing)
- CLINT1 (clathrin interactor 1)
- PHIP (PHIP subunit of CUL4-Ring ligase complex)
- IFI44L (interferon induced protein 44 like)
